LJP006 MCF10A 24H-GSK-1059615-3.33
Homo sapiens, Enrichr library LINCS L1000 Chem Pert

Set type: genes differentially expressed after treatment with a drug or compound
Resource: https://clue.io/

Up-regulated or higher (132):
- ACKR3 (atypical chemokine receptor 3)
- ADD3 (adducin 3)
- ANGPTL2 (angiopoietin like 2)
- ANXA4 (annexin A4)
- APOD (apolipoprotein D)
- BNIP3L (BCL2 interacting protein 3 like)
- BTG1 (BTG anti-proliferation factor 1)
- C14orf132 (chromosome 14 open reading frame 132)
- C1RL (complement C1r subcomponent like)
- CAV1 (caveolin 1)
- CBLB (Cbl proto-oncogene B)
- CCN5 (cellular communication network factor 5)
- CCNG2 (cyclin G2)
- CDK19 (cyclin dependent kinase 19)
- CEP57 (centrosomal protein 57)
- CFB (complement factor B)
- CFD (complement factor D)
- CHI3L1 (chitinase 3 like 1)
- CIAO3 (cytosolic iron-sulfur assembly component 3)
- CRYBG1 (crystallin beta-gamma domain containing 1)
- CTBP2 (C-terminal binding protein 2)
- CTSK (cathepsin K)
- CYBB (cytochrome b-245 beta chain)
- DCN (decorin)
- DDAH2 (DDAH family member 2, ADMA-independent)
- DEPP1 (DEPP autophagy regulator 1)
- DKK3 (dickkopf Wnt signaling pathway inhibitor 3)
- DNAJB2 (DnaJ heat shock protein family (Hsp40) member B2)
- EMP1 (epithelial membrane protein 1)
- EPHA3 (EPH receptor A3)
- ERBB4 (erb-b2 receptor tyrosine kinase 4)
- FABP4 (fatty acid binding protein 4)
- FADS3 (fatty acid desaturase 3)
- FAXDC2 (fatty acid hydroxylase domain containing 2)
- FBLN1 (fibulin 1)
- FBN1 (fibrillin 1)
- FEZ1 (fasciculation and elongation protein zeta 1)
- FHL1 (four and a half LIM domains 1)
- FOXO4 (forkhead box O4)
- FTH1 (ferritin heavy chain 1)
- FZD7 (frizzled class receptor 7)
- GAA (alpha glucosidase)
- GAS6 (growth arrest specific 6)
- GATA3 (GATA binding protein 3)
- GJA1 (gap junction protein alpha 1)
- GLUL (glutamate-ammonia ligase)
- GPNMB (glycoprotein nmb)
- GPRC5B (G protein-coupled receptor class C group 5 member B)
- GPX3 (glutathione peroxidase 3)
- GSN (gelsolin)
- GYPC (glycophorin C (Gerbich blood group))
- H2AC6 (H2A clustered histone 6)
- H2BC5 (H2B clustered histone 5)
- HBP1 (HMG-box transcription factor 1)
- HDAC6 (histone deacetylase 6)
- HLA-E (major histocompatibility complex, class I, E)
- HMOX1 (heme oxygenase 1)
- IGBP1 (immunoglobulin binding protein 1)
- IL1R1 (interleukin 1 receptor type 1)
- IPO13 (importin 13)
- IRF9 (interferon regulatory factor 9)
- ITGAV (integrin subunit alpha V)
- ITGBL1 (integrin subunit beta like 1)
- JUP (junction plakoglobin)
- KLF9 (KLF transcription factor 9)
- LAMP2 (lysosome associated membrane protein 2)
- LDOC1 (LDOC1 regulator of NFKB signaling)
- LTBP1 (latent transforming growth factor beta binding protein 1)
- MME (membrane metalloendopeptidase)
- MMP7 (matrix metallopeptidase 7)
- MT1F (metallothionein 1F)
- MXRA5 (matrix remodeling associated 5)
- NDRG1 (N-myc downstream regulated 1)
- NOX4 (NADPH oxidase 4)
- ORAI3 (ORAI calcium release-activated calcium modulator 3)
- P4HTM (prolyl 4-hydroxylase, transmembrane)
- PBXIP1 (PBX homeobox interacting protein 1)
- PDCD4 (programmed cell death 4)
- PDGFD (platelet derived growth factor D)
- PEX11A (peroxisomal biogenesis factor 11 alpha)
- PHF20 (PHD finger protein 20)
- PIK3IP1 (phosphoinositide-3-kinase interacting protein 1)
- PLCB1 (phospholipase C beta 1)
- PLIN1 (perilipin 1)
- PLPP3 (phospholipid phosphatase 3)
- PLXNB2 (plexin B2)
- PNRC1 (proline rich nuclear receptor coactivator 1)
- POLD4 (DNA polymerase delta 4, accessory subunit)
- PPL (periplakin)
- PXDN (peroxidasin)
- PYCARD (PYD and CARD domain containing)
- RRAS (RAS related)
- SAT1 (spermidine/spermine N1-acetyltransferase 1)
- SELENOP (selenoprotein P)
- SEMA3C (semaphorin 3C)
- SERPINA3 (serpin family A member 3)
- SERPINF1 (serpin family F member 1)
- SESN1 (sestrin 1)
- SFRP4 (secreted frizzled related protein 4)
- SH3BGRL (SH3 domain binding glutamate rich protein like)
- SLC35E2B (solute carrier family 35 member E2B)
- SLC38A2 (solute carrier family 38 member 2)
- SOX4 (SRY-box transcription factor 4)
- SPATA20 (spermatogenesis associated 20)
- SPOCK1 (SPARC (osteonectin), cwcv and kazal like domains proteoglycan 1)
- SULF1 (sulfatase 1)
- SYNE2 (spectrin repeat containing nuclear envelope protein 2)
- SYNE3 (spectrin repeat containing nuclear envelope family member 3)
- SYNPO (synaptopodin)
- SYT17 (synaptotagmin 17)
- TBC1D16 (TBC1 domain family member 16)
- TCEAL4 (transcription elongation factor A like 4)
- TCF4 (transcription factor 4)
- TCFL5 (transcription factor like 5)
- TFAP2A (transcription factor AP-2 alpha)
- TFPI (tissue factor pathway inhibitor)
- TFPI2 (tissue factor pathway inhibitor 2)
- TNS3 (tensin 3)
- TPP1 (tripeptidyl peptidase 1)
- TPSAB1 (tryptase alpha/beta 1)
- TPSB2 (tryptase beta 2)
- TSC22D3 (TSC22 domain family member 3)
- TUBA1A (tubulin alpha 1a)
- TXNIP (thioredoxin interacting protein)
- VAT1 (vesicle amine transport 1)
- VTCN1 (V-set domain containing T cell activation inhibitor 1)
- WDR45 (WD repeat domain 45)
- YPEL5 (yippee like 5)
- ZBTB16 (zinc finger and BTB domain containing 16)
- ZMYND8 (zinc finger MYND-type containing 8)
- ZNF292 (zinc finger protein 292)
- ZNF423 (zinc finger protein 423)

Down-regulated or lower (119):
ABCE1 AK1 AMD1 ANXA3 ARF4 ARPC5L ATP5MC1 ATP5MF BAG2 BOP1 CACYBP CCN1 CCND1 CCT5 CD320 CDC20 CDC25A CDC6 CKS2 COTL1 CSE1L CTPS1 CXCL1 CXCL8 CYCS
DBF4 DLC1 DTL EBP EGR3 EIF2S1 EIF4E EIF4EBP1 ELOVL6 EMG1 ENO1 EZH2 FABP5 FAM216A FEN1 FKBP11 FKBP14 FOSL1 GCH1 GINS2 GLIPR1 H4C3 HBEGF HSP90AA1 HSPD1
HSPE1 IFRD2 IMPA2 LBR LRRC59 LSM7 MALL MAP2K3 MCM10 MCM3 MCM4 MCM5 ME2 MLEC MUC5B MYBL2 MYCBP NOLC1 NOP56 NUP98 NXT1 ODC1 PCNA PDSS1 PGC
PGM1 PHLDA1 PHLDA2 PLAC8 PNP POLE2 POLR3G POLR3K PPIF PRPF19 PRPS1 PSMG1 RANBP1 RFC2 RRS1 S100A2 S100P SCML1 SLIRP SNRPB SNRPF SPATS2L SRM SRPRB SRSF3
SRSF7 SSR1 TESC TFF3 TIMM13 TIMM8B TIPIN TRAPPC3 TRIP13 TSPAN8 TUBB4B TXN UAP1 UBE2S UCHL3 UCHL5 UCK2 USP1 VAPB
